Organism: Mus musculus
Source: Enrichr library Gene Perturbations from GEO
Set type: genes differentially expressed after knockdown, knockout, mutation or overexpression of the named gene
Resource: http://www.ncbi.nlm.nih.gov/geo/

Up-regulated or higher (297):
2510009E07Rik, 6720475J19Rik, A4galt, Acod1, Acta2, Adamts7, Adar, Adgrl1, Aif1l, Aldh1a1, Aldh3a1, Apobr, Apol9b, Arsi, Atosb, Blnk, Bmp2, Bst2, C1ra, C1rb, C1s1, C3, Ca13, Cacnb3, Camp,
Card10, Casp1, Casp4, Cavin2, Ccl17, Ccl2, Ccl5, Ccl7, Cd302, Cd82, Cdh11, Cdsn, Ces1g, Ch25h, Chac1, Chi3l1, Cldn3, Clec2d, Clec4d, Clmp, Cndp2, Col16a1, Col18a1, Col1a1, Col6a2,
Coro2a, Cotl1, Cplx2, Cpxm1, Crip1, Cryab, Csf3, Cth, Ctnnd2, Ctsc, Cx3cl1, Cxcl10, Cxcl12, Cyb5a, Dact1, Dbn1, Dbndd2, Dcn, Ddr2, Dnmt3l, Eef1a2, Efemp1, Eif1ad6, Eif2ak2, Eif4g2,
Eif4g3, Eno2, Enpp2, Hlf, Ephx1, Ereg, Etv4, Fas, Fblim1, Fbln1, Fbln2, Fbxo2, Fkbp7, Fmn1, Fosl2, Fstl3, Fxyd5, Gas6, Gask1b, Gata2, Gbp2, Gbp2b, Gbp3, Gbp7, Gdpd5,
Glipr2, Gm20559, Gm9706, Gpc4, Gpr153, Gpr162, Gpsm3, Grem1, Gsta4, Gstm2, H2-Q7, H2-T11-ps, H2-T13, H2-T23, H2bc18, Helz2, Hes7, Hoxa1, Hs3st1, Ifi203, Ifi205, Ifi211, Ifi27l2a, Ifi44, Ifi47,
Ifih1, Ifit1, Ifit3, Ifitm3, Ift70b, Igfbp3, Igfbp5, Igfbp6, Igfbp7, Igtp, Iigp1, Il13ra2, Il1a, Il1rl1, Il33, Il6, Inpp5j, Irf7, Irgm1, Irgm2, Irs2, Irx1, Irx2, Isg15, Isl1,
Jak3, Kank2, Klra18, Krt19, Lama4, Lama5, Lamb1, Lce1h, Lcn2, Lgals3bp, Lgals9, Lilrb4a, Lims2, Lmo7, LOC100505088, Lpl, Ltbp2, Ly6a, Macrod1, Marcksl1, Mcam, Mgst2, Mink1, Mitf, Mmp10,
Mmp13, Mmp3, Mndal, Mogat2, Mrc2, Ms4a4d, Mt2, Nmi, Nipsnap1, Nkain1, Nkd2, Nrcam, Nrep, Nsg1, Oas1a, Oas1c, Oas2, Oas3, Oasl1, Oasl2, Olfml2b, Parm1, Parp12, Parp14, Parp9,
Pawr, Pde4b, Pdpn, Pet100, Ggt1, Phldb2, Pigt, Pla1a, Plac8, Plec, Plekha3, Prkra, Procr, Prodh, Psmb8, Ptges, Ptgr1, Ptprf, Ptprn, Raet1a, Ramp3, Rbp1, Rbpms, Renbp, Rgs10,
Rhoj, Cck, Ripk3, Rorb, Rsad2, Rtp4, S100a8, Saa3, Sash1, Sema3c, Sema4g, Serpina3g, Serpinb2, Serpinb9b, Serpine2, Serpinh1, Serpini1, Sfmbt2, Slc11a1, Slc16a2, Slc22a23, Slc30a3, Slc39a4, Slco2a1, Slfn2,
Slit2, Slit3, Smg6, Snrpn, Xdh, Sord, Speg, Ssbp4, St3gal1, Stab1, Stat1, Steap4, Stmn4, Sv2a, Svep1, Syce2, Synpo, Tbx3, Tcl1b3, Tcn2, Tgfb1i1, Tgm2, Tgtp1, Thbd, Tmem176a, Tmem176b,
Tmem45a, Tmt1b, Tnfaip2, Tnnt2, Tor3a, Trim25, Trim30a, Ttc39c, Tubb2b, U90926, Ugt1a10, Unc5c, Upp1, Usp17la, Usp18, Vcam1, Wfs1, Zbtb47, Zfp329, Zfp385a, Zfp532

Down-regulated or lower (303):
1810009N02Rik, Abhd17a, Abhd6, Acadm, Ackr3, Acot10, Acot9, Aifm1, Ank, Ankrd13a, Anln, Antxr2, Apln, Apool, Ar, Arl1, Arl6, Arl6ip1, Asb4, Atp5f1b, Atp6v1h, Aurkb, AW209491, Azin1, B3galnt2,
Bacc1, BC022960, BC023829, Bcap29, Bex1, Bex3, Bgn, Bltp1, Bmi1, Btg1, Ccnb2, Ccnd3, Ccne2, Cd34, Cd99, Cdk1, Cdk2, Cdk4, Cdk8, Cdkl2, Cenpe, Cenpq, Cetn2, Cfap68, Cgref1,
Chm, Cisd1, Cited2, Clpx, Cnot6l, Crip2, Crlf3, Cry1, Csrp2, Dennd4c, Dhx16, Dlx5, Dlx6, Dpysl3, Edn1, Eif1ax, Eif1b, Eif2s3x, Eif4a2, Emilin1, Eola1, Erdr1x, Esyt1, Etfdh, Faim,
Fbxo11, Flnb, Foxc1, Foxf2, Fyn, Ggact, Ghitm, Gm14326, Gm17748, Gm2897, Gm3373, Gpn2, Gprasp1, Grb10, H2-M3, H2ac23, H2bc4, Haus6, Hccs, Hdac2, Hmgb3, Hmgn5, Hnrnph2, Hoxb13, Hpgd,
Hspa1b, Iars1, Iars2, Idi1, Impact, Ina, Inafm2, Ints14, Ints6l, Irs1, Irx5, Isyna1, Itm2a, Jun, Kat6b, Kctd9, Kdm6a, Khdrbs3, Kif20a, Klhl42, Krt10, L3hypdh, Lactb, Lbr, Ldb1,
Dld, Lgalsl, LOC100504837, Lrpprc, Lrrc58, Lsm2, Ltbp1, Magee1, Magohb, Mal, Map7d1, Mat2b, Mbd3, Mboat7, Mcrip2, Med23, Mef2c, Mettl3, Mid1ip1, Mindy1, Mis12, Mmp23, Mpc1, Mrpl18, Mrpl54,
Mrps16, Msh6, Msl2, Msl3, Mtap, Mthfsl, Mtrr, Myo1d, Naa10, Ngly1, Niban1, Nln, Nme7, Noa1, Nopchap1, Nrbf2, Nudt3, Nup153, Nup37, Osr1, Ostf1, Oxnad1, Paip1, Pbp2, Pbrm1,
Pdcd7, Pde12, Pde6d, Pdk4, Peg3, Penk, Phex, Phf8, Pink1, Plgrkt, Polr1h, Polr3a, Polr3g, Ppil4, Prdm4, Prkcd, Pkd2, Pros1, Psip1, Psmb2, Psph, Ptn, Ptpmt1, Ptpn9, Rab26os,
Rab9, Rabac1, Rabggtb, Rarb, Rasa4, Rb1, Rbbp9, Rbmx2, Reps1, Rhox5, Rmnd5a, Rnf103, Rnf128, Rnf8, Rnpc3, Ro60, Rpl15, Rpl39l, Rraga, Rrs1, Rsbn1, Rxylt1, S100a3, S100a4, Samd8,
Sap30, Sat1, Saxo6, Scara3, Scoc, Sdhd, Sgk1, Sh3bp4, Siah2, Siral2, Sirt1, Slain2, Slc29a1, Slc33a1, Slc35f5, Slc41a1, Slc6a15, Slc71a2, Smad6, Smap2, Smc1a, Snhg6, Snhg8, Sowahc, Spin4,
Spryd7, Srsf10, St3gal6, Stk39, Sytl2, Tab3, Tasor2, Tbk1, Tbpl1, Tceal8, Tceal9, Tdp1, Tesk2, Tfam, Tgds, Tgfbi, Tiam2, Timm8a1, Tm9sf2, Tmem223, Tmem250, Tmem39a, Topbp1, Tpgs1, Tpgs2,
Trappc10, Trappc2, Tsr2, Ttc4, Twf2, Ube2a, Ube2c, Ube2e2, Ubn1, Ugdh, Usp20, Usp25, Vamp7, Vbp1, Vdac2, Wasf1, Wnt4, Xist, Xpot, Zfp213, Zfp280c, Zfp53, Zfp948, Zfyve16, Zhx1,
Zic1, Zmym1, Zzz3

Set: Sox2 KD mouse GSE64965 sample 2616
Study: GSE64965
